Set: Des KO mouse GSE34388 sample 198
Species: Mus musculus
Database: Enrichr library Gene Perturbations from GEO
Study: GSE34388
Set type: genes differentially expressed after knockdown, knockout, mutation or overexpression of the named gene
Resource: http://www.ncbi.nlm.nih.gov/geo/

Up-regulated or higher (367):
Cox6c Nutf2 Srsf5 Yipf7 Rps26 Pigp Gstp1 Ahnak Fau Peg3 Hectd1 S100a9 Hspb1 Polr2l Ndufc2 Ndufa2 Plekho1 Itgb1bp2 Prnp Vcl Tuba1b Lgals3 Arl6ip5 Gm10709 Bgn
Prg4 Fxyd1 Hbegf Tmem37 Rpl12 Bex1 Gm6788 Mlf1 Eif4ebp1 Rab40b Rack1 S100a10 Smpx Rpl10 Rabac1 Rpl34 Rps16-ps2 H3f3b Paip2 Rps14 Anxa1 Rpl23 Sgcg Rnase4 Slc16a1
Azin1 Tmbim1 Csnk1a1 Tbx1 Rpl23a Rps8 Dusp1 Pkig Bin1 Abcg2 Popdc3 Rpl14 Rpl21 Lmo7 Morf4l2 Rplp2 Rpl7a Phlda3 Psmb6 Rps15a Rpl36al Rpl36a Plpp1 Dcn Col3a1 Rps5
Nipsnap2 Ccn2 Arpc2 Thbd Cd81 Tpd52l1 Bloc1s1 Anxa2 Hspb7 Srp14 Cyb5r1 Ube2g1 Cmbl Hspb3 Gpx1 Cfl2 Il6 Ankrd10 Mid1ip1 Tnfrsf12a Mrfap1 Vim Emp1 Socs3 Phlda1
1200015M12Rik Sem1 Dnajb4 Gdi2 Psmd12 Hsp90ab1 Rnh1 Esd Actn2 Cox6a1 Hmgn2-ps1 Casq2 Smtnl1 Rpl27a Pdcl3 Park7 Rplp0 Cystm1 Gpx4 Rpl13a Fkbp3 Retreg1 S100a1 Gadd45a Slc47a1
Gsn Cxcl2 S100a16 Sfr1 Gm5805 Atp1b4 Xbp1 Rps11 Ipo7 Mt2 Rps9 Manf Acot10 Rps23 Tsc22d1 Cdkn1a Rnf115 Cryab Oaz1 Ramp1 Ube2g2 Rps4x Cltc Npm1 Btg1
B2m Ank3 Tspan13 Tomm20 Avpi1 Saa3 Oaz1-ps Serpinb1a Rps29 Rrad Timp1 H2bc13 Mmp3 Plp2 S100a8 Ppp1ca Psmd8 Gm10221 Ndufb7 Gpc1 Rpl27 Ankrd2 Map1lc3a Rpl35a Aldh1a1
LOC630855 Rps7 Rpl41 Jtb Rps13 Rps10 Laptm4a Calm2 Plin2 Tubb6 Lgmn Gm9790 Parp3 Lmcd1 Pgk1 Ndufb3 GM19420 Tgm2 Fos LOC100048552 Picalm LOC100044627 Rpl17-ps10 Stmp1 Grb14
Gm10269 Rps27l Snx17 Swi5 Rps28 Sec61g Txn1 Psmd6 Malat1 Gm12191 Ptx3 Asb5 Lyz1 Rpl35 Eif5a Myf6 Ptma Rpsa Mgp Sat1 Psmc3 Rtn4 Map2k3 Rpl13 Ppia
Smdt1 Gm10268 Lmod2 Rpl24 Col1a2 Snrpb Rplp1 Srp9 Rpl39 Acot9 Rps27a Ubxn1 Brk1 Rps21 Rpl3 Klf5 Nol3 Ackr3 Actg1 Cd59a Cstb Btbd1 Mybph Eef1a1 Psma5
Igdcc4 Rps12 Cdk2ap1 Pdcd5 Hspa5 Slc38a2 Lgals1 Gm12508 Xirp1 Mknk2 Cnbp LOC100503055 Gm13889 Eif3i Cpe Apobec2 Csrp3 Mt1 Rps18-ps6 Snrpe Midn Rpl28 Ppm1b Lyz2 Rpl10a
Kars1 Serpina3n Mustn1 Tspo Ero1a Atp6v1d Capns1 Hexa Rps3a1 Rpl38 Psmd14 Slc2a1 Ppp1r14c Ubxn4 Rpl37rt Hcfc1r1 S100a13 Cacng1 Tppp3 S100a6 Aamdc Cxcl1 Rhoq Cd14 Chmp4b
Rpl7 Dbi Bcap31 Alpk3 Nedd8 Flnc Psma3 Pdk4 Spcs1 Rpl19 Rpl11 Egr1 Psmb3 Eif4a1 Pomp Cst3 Myom2 Myoz2 Rpl18 Serpinb6a Rpl26 Mapkapk5 Serping1 Uqcc2 Atp6ap2
S100a4 Hsbp1 Wsb2 Cav3 Rpl31-ps12 Odc1 Uqcrh Cnih4 Psmc2 Hspb8 Rbm3 Cox14 Egf Pdlim3 Psma4 Rcan1 Sgca Sdhaf4 Snx3 Sln Ppp2ca Ftl1 Dynll1 Gm12481 Sap30
Gabarapl1 Psmc4 Bhlhe40 Psma2 Sdf2 Prss23 Arid5b Cavin4 Ctsl Mgat4b Itm2a Hacd1 Dnajb9 Jund Twf2 Atf3

Down-regulated or lower (233):
2310061I04Rik, Acad11, Acadl, Acadm, Acadvl, Acat1, Aco2, Acot13, Acta1, Actc1, Actn3, Acyp2, Adipor2, Adk, Adss1, Agl, Ak1, Alas2, Aldh6a1, Aldoa, Amd1, Anapc5, Ank, Aqp1, Atp1b2,
Atp2a1, Atp5f1a, Atp5f1b, Atp5f1c, Atp5f1d, Atp5mc1, Atp5mk, Atp5pb, Atp5pd, Atp5pf, Atp5po, Atp6v1g1, Bsg, Ca3, Calm1, Capn3, Casq1, Cav1, Cd24a, Chac1, Chchd10, Chchd3, Ckm, Ckmt2, Clec2d,
Cmya5, Coq9, Cox4i1, Cox6a2, Cox6b1, Cox8b, Cpt1b, Cs, Ctsd, Cyc1, Ddit4, Des, Dlat, Drap1, DUSP13, E2f6, Echs1, Eci1, Eef1a2, Egln1, Eif4a2, Eno3, Etfdh, Fabp3, Fabp4,
Fbxo32, Fdft1, Gapdh, Gatd3a, Gdpd3, Cycs, Gm16374, Gm3150, Gm4076, Got1, Got2, Gpcpd1, Gpt2, Gpx3, Gsk3a, Gstm2, H4c3, Hadh, Hadha, Hadhb, Hba-a2, Hbb-b2, Hibadh, Higd2a, Idh3a,
Idh3b, Idh3g, Igfbp5, Immt, Isca1, Kif1c, LOC100503721, Lpin1, Lpl, Ly6c1, Mcrip2, Mdh1, Mdh2, Mfn2, Mlf2, Mpc1, Mpc2, Mrpl30, Mrpl33, Mrpl42, Psap, Mtfp1, Myh2, Myh4, Myl3,
Mylk2, Mylpf, Myom1, Myot, Ndufa3, Ndufa8, Ndufa9, Ndufc1, Ndufs1, Ndufs2, Ndufs3, Ndufs7, Ndufs8, Ndufv1, Ndufv2, Neat1, Nkiras1, Nnt, Nudt4, Ogdh, Paics, Pcbp2, Pde4dip, Pdha1, Pdk2,
Pdlim7, Pfkfb1, Pfkm, Pgam2, Pgm2, Phka1, Phkb, Phkg1, Phpt1, Phyh, Pink1, Pkm, Plin4, Plin5, Pnrc1, Ppp1cc, Ppp1r1a, Ppp1r3c, Pptc7, Prdx5, Prdx6, Psmb7, Ptp4a3, Pygm, Rgs5,
Rhob, Rilpl1, Rtn2, Ryr1, Sar1b, Scn1b, Sdha, Sdhb, Sdhc, Selenow, Sgk1, Sh3bgr, Shisa2, Slc16a3, Slc25a11, Slc25a3, Slc25a39, Slc25a4, Slc2a4, Slc37a4, Smarcd3, Smyd2, Sparcl1, Srpra, Suclg1,
Sult1a1, Synpo2, Tcap, Tcea3, Me1, Tecr, Tex2, Timm23, Tle5, Tmem100, Tmem38a, Tnnc2, Tnni2, Tnnt3, Tpi1, Tpm2, Tpt1, Trp53inp2, Ttn, Txnip, Ube2b, Ube2d1, Ube2r2, Ugp2, Uqcrb,
Uqcrc1, Uqcrc2, Uqcrfs1, Vdac1, Vdac3, Vegfb, Ybx3, Ywhae
